Gene list: CPC007 MCF7 24H-ncgc00183696-01-10.0
Species: Homo sapiens
Database: Enrichr library LINCS L1000 Chem Pert
Set type: genes differentially expressed after treatment with a drug or compound
Resource: https://clue.io/

Up-regulated or higher (52):
AASS, ABCD3, ADH5, ADRB3, AGK, ALOX5AP, AMDHD2, APBA1, APC2, APOE, AQP1, ARID5B, ASAP3, ASIC3, ATG10, BCR, C11orf71, CACNG5, CALU, CCDC25, CCDC59, CCL25, CDKN1B, DDB2, DMWD,
EPOR, ERG28, FLJ42627, GHR, GRN, HNRNPUL2, HOMER2, ID3, IL22RA1, ITGA4, JUN, KLK13, LGI1, MOCS2, NOX4, P2RY14, PRCP, PROS1, PTK2B, RADX, RNGTT, SHB, SMYD3, SORBS3, SPAG7,
UBQLN2, VWA7

Down-regulated or lower (35):
- AAK1 (AP2 associated kinase 1)
- ADAMTS8 (ADAM metallopeptidase with thrombospondin type 1 motif 8)
- ADRA1A (adrenoceptor alpha 1A)
- AHNAK (AHNAK nucleoprotein)
- AKAP13 (A-kinase anchoring protein 13)
- AOAH (acyloxyacyl hydrolase)
- ARAP2 (ArfGAP with RhoGAP domain, ankyrin repeat and PH domain 2)
- ASMT (acetylserotonin O-methyltransferase)
- ASXL2 (ASXL transcriptional regulator 2)
- BAZ2A (bromodomain adjacent to zinc finger domain 2A)
- CAPZA2 (capping actin protein of muscle Z-line subunit alpha 2)
- CCL5 (C-C motif chemokine ligand 5)
- CCND3 (cyclin D3)
- CD320 (CD320 molecule)
- CD86 (CD86 molecule)
- CDC16 (cell division cycle 16)
- CENPN (centromere protein N)
- DNAH3 (dynein axonemal heavy chain 3)
- DNTTIP2 (deoxynucleotidyltransferase terminal interacting protein 2)
- DPF2 (double PHD fingers 2)
- EBAG9 (estrogen receptor binding site associated antigen 9)
- EED (embryonic ectoderm development)
- EIF4B (eukaryotic translation initiation factor 4B)
- FBLN2 (fibulin 2)
- GYG2 (glycogenin 2)
- HNRNPH2 (heterogeneous nuclear ribonucleoprotein H2)
- IL16 (interleukin 16)
- LOC440434
- LPAL2 (lipoprotein(a) like 2 (pseudogene))
- LST1 (leukocyte specific transcript 1)
- MNAT1 (MNAT1 component of CDK activating kinase)
- PAPPA2 (pappalysin 2)
- PLEKHH3 (pleckstrin homology, MyTH4 and FERM domain containing H3)
- SPINK2 (serine peptidase inhibitor Kazal type 2)
- STK39 (serine/threonine kinase 39)
